KRR1
Homo sapiens, Harmonizome dataset LINCS L1000 CMAP CRISPR Knockout Consensus Signatures

KRR1, small subunit (SSU) processome component, homolog (yeast).  (NCBI Entrez Gene Database, 11103)

Link: https://ncbi.nlm.nih.gov/gene/11103
Set type: gene perturbation
Association: gene-gene associations by differential expression of gene A following perturbation of gene B
Measurement: gene expression by L1000 assay

Increased expression (249):
IFI27 RPS4Y1 ABHD4 DKK1 GNAS SPRR3 ADI1 ATF3 KRT14 KRT18 CCN2 SERPINB2 KLF6 EIF1AY ECM1 MKNK2 IL1RN PFKFB3 EMP1 KRT6A BAMBI GSTP1 DMTF1 UCHL1 KRT15
MXRA7 TNNC1 H2BC12 DSG3 MAGEA3 BMP2 ZNF589 TOX KRT5 NEBL KRT13 PAPSS2 STK10 MME MYBPC1 CAST MX1 MN1 PRNP KDM5D CTNNAL1 S100A10 ANXA1 G0S2 SPRR1B
HEY1 ATP1A2 TMPRSS11E MNAT1 SLC7A11 GBP2 ANXA3 FHL1 SLC2A3 CAVIN1 TFPI2 GRK5 PCSK5 RBM34 OGA LRRFIP1 IL17RB PMAIP1 SERPINB1 CEACAM6 PTPRM STC2 SIK1 CSTA PHLDA1
ID3 GOLM1 SPRR2B TPBG GPC3 IFI44L SAT1 RHCG LCP1 NR2F1 RBMS1 S100A7 EGFL6 ASAP1 HBEGF CHGB MAP1LC3B SRC TSPAN3 KRT7 MAL CRCT1 GABARAPL1 ACTA1 LAMB3
ATP1B3 SERPINB5 PRKD2 PFKP WARS1 TSPAN8 CDC42SE1 CXCL8 NOP56 LAMC2 DSP SPARC OPHN1 CHAC1 H1-2 FXYD5 CRK BCAT1 ANK2 STK24 SOX4 DENND3 GRB10 VCL H2AC6
CAV1 ANXA2P2 PABPC4 CD99 MIR22HG TUBB2B GADD45B LMCD1 CD52 EHD3 S100A2 JAK1 S100P CD9 JAG1 CEACAM1 ANKRD11 DDX3Y HOPX XPO7 USP9Y MSX1 WLS CYP27B1 MALL
SLC16A1 NDRG1 TGFBR3 SERPINA1 PLAUR SPRY2 ARG2 CCNA2 SPRR1A OGT GABRP AREG ADD3 PTPRN2 RGS5 RAPGEF2 CSAD SEMA3G FMO2 NTRK2 FSTL1 ITM2A MAP4K4 PCNA THBS4
PCDH9 PNN SCGB2A2 MDK FAXDC2 NPIPB3 ADM MAGEA1 IFIT3 UBE2H SP100 TPM2 ITGA6 IGF2BP2 HMGA1 CPM XPNPEP1 LGALS3 AKR1B10 KLHL41 FN1 ZNF281 ACOT7 EGR2 GADD45A
RRAGD PTN TP53I3 PDE4DIP MEN1 PIK3CD SIRT3 LARP1 GOLGA8H NOLC1 ALDH5A1 DCLRE1C VLDLR IST1 OGN PITX1 CXCL2 GRN MICAL1 MXI1 JMJD1C YBX3 TFG PLIN3 CSRP2
FMO1 ZNF426 CLIC5 ARAP2 ITK PLCE1 TTN TGIF1 MAGEA12 ENGASE SEC14L1 CSNK1A1 DDX42 EGR1 SPATS2L PODXL ELL2 SCPEP1 CNTN1 MCL1 RBM26 GPRC5A FBXL12 RBM25

Decreased expression (247):
NFKBIE, NNMT, CHI3L1, RNASE1, DNAJA3, TXNDC9, LAPTM4B, PRR7, CNPY3, LCN2, TMEM158, SPTSSA, CD163, CEP15, ZBTB18, ESR1, SERPINF1, OLFM4, MICU2, PRG2, CCDC47, MAD2L1, VCAM1, FGFR1, CFB,
COMP, TDO2, ARG1, CDCA4, COXFA4, SERPINA3, CYCS, CKAP2, VWA1, PBK, TMEM14B, S100A8, FCGR2B, RAD23B, PLXNC1, CBX3, EIF5A, VAMP8, PYCARD, TMEM165, FCER1G, CRLF1, APOC2, CD300A, CP,
IDH2, MS4A6A, CCR2, PLEKHF2, TMEM106B, NINJ2, HOXA10, TRIM37, KAZN, LSM5, INSIG1, ITGAE, RBX1, SEMA4C, WFDC2, CPVL, DEGS1, LST1, E2F2, C1R, VKORC1, CRIP2, DPYD, DCPH1, PLA2G2A,
RNASE6, ZDHHC4, EVI2A, HSD17B6, EPHA4, KCNMB1, FGL2, GJB1, IKZF1, DHCR24, VSIG4, EMX2, POLE2, DSC1, RBPMS, C3, HOXD1, HP, PDZK1IP1, C1QB, ENO2, RNASE2, TPSAB1, MNDA, CNN1,
SLC25A14, DCLK1, HABP2, HTRA1, GRIA2, FIS1, CD36, BMI1, MSRB1, MRTFB, MCUB, AIF1, ZNF217, AP1M2, FCGBP, F12, CREBL2, KCNK3, SRGN, ABCB6, ASGR2, KRT23, EREG, CHST1, HNMT,
RDH16, PLOD2, MMP7, EPHB6, VCAN, ECT2, DDAH1, SHROOM2, RMI1, ATP2A3, SRP9, DEFA4, PRKCI, AMH, HAL, EPHB2, RNF128, MAP7, PPP3CB, SEC23A, CCDC92, MGAT2, UBE2N, LORICRIN, KRT2,
EFNA1, POLR1D, IL7, KIF1B, MBL2, SNRPG, CTSH, NEK2, KLHDC3, NFE2L2, F13A1, ACTL6A, MTMR6, PPP1R2, KIF20A, ELOVL6, GLCE, CCP110, ICMT, AQP5, SOSTDC1, CLEC5A, UBP1, TRAPPC3, CLEC10A,
IFITM2, SAA4, LUM, TMEM106C, FAAH, MEA1, PRDX2, LDOC1, STIMATE, THAP12, DHCR7, MIOS, OXA1L, CCNE2, CHP1, SERPINA7, CFH, CD1E, MIPEP, PSRC1, NCAM1, FPR3, SLC37A4, NSL1, PKM,
CAPZA2, HYOU1, LSM2, HMGCS1, SLC35A1, ADAP2, TFR2, APPBP2, DPY19L4, PCP4, RXRA, LY96, ST6GALNAC5, SLC29A1, NUPR1, GLB1L2, ENC1, EPHX2, GUCY1B1, TRAPPC2L, HELLS, PFDN4, SOD2, SMARCD3, TMEM45A,
SHTN1, SAC3D1, ALDH1A2, CASP10, TYROBP, EXOSC4, MTCH2, CYB5R1, NFE2L3, MSLN, SLC34A2, FAM234B, HMGB3, AGT, NVL, CYP2B6, BANF1, C8A, SCUBE2, CEL, SAMSN1, TMX1
